# Mouse neocortex 5 months vs 30 months GDS2973 aging:114

Organism: Mus musculus
Source: Enrichr library Aging Perturbations from GEO
Set type: genes differentially expressed between older and younger samples
Resource: http://www.ncbi.nlm.nih.gov/geo/

Up-regulated or higher (218):
Plekhb1, Eif3f, Ly6a, Gm16409, Eef1a2, Tomm6, Slc17a7, Gm10268, Shisa4, Bsg, Cplx1, Clstn1, Mdh2, Atp6ap2, St6galnac6, Rpl9, Eef1a1, Gm7536, Rpl26, Itm2c, Sod1, Pde1b, Aplp1, Tmx2, Kifc2,
Chst1, Mt3, Tle5, Atp1b2, Dner, Rpl35, Rheb, Rps29, Zmiz2, Tmem130, Thy1, Syn1, Fau, BC094435, Mapk8ip1, Vamp2, Rps21, Wbp2, Aldoc, Hnrnpul1, Rps8, Actg1, Hpcal4, Ndufb7, Dctn1,
Trf, Rpl17-ps10, Camk2a, Gm16374, Olig1, Atp5f1e, Rpl34, Selenop, Adgrb2, C1qa, C1qc, Ckb, S100a16, Tuba1b, Gm5805, Basp1, Adgrb1, Smim13, Sptan1, Dnm1, Nat8l, Pltp, Emc10, Htra1, Xist,
Atp5f1d, Rasd2, Rpl36, Ubc, Ubb-ps, GM19558, Tmem181b-ps, Megf8, Apoe, Rcan2, Kcnab2, Ppp2r1a, Cst3, Tpi1, Psd, Igkj1, Atp5f1b, Scn4b, Septin5, Rpsa, Camk2n1, Ncdn, Pygb, Sars1, Pebp1,
C1qb, Ctsd, Gpx4, Nckap1, AW046287, Ero1a, Actr3b, Ctss, Tuba4a, Chchd10, Rps28, Rps25, Selenow, Mag, Myo18a, Map1lc3a, Clu, Eif1, Nrgn, Gnb1, Gm8225, Glul, Uba52, Ctxn1, Ddn,
Gfap, Ndufa2, Rps6-ps4, Rpl18a, Phyhip, Cox6a1, Apod, Rps27rt, Lynx1, Tmsb4x, Cox5b, Rpl3, Fam81a, Gpi1, Fth1, Hexb, Tmcc2, Fam107a, Rpl28, Arrb1, GM19586, Get3, Mgst3, Pde2a, Vim,
Qdpr, Cntd1, Tpt1, Cep170b, Hexa, Oip5os1, C4b, Ntan1, Stxbp1, Atp5me, Bcas1, Rpl19, Neat1, Rpl31-ps17, Pfn1, Pisd-ps1, Laptm4b, Rpl10a, Mfge8, Tuba1a, Dennd5a, Dgkz, Acot7, Ndrg4, Aldoa,
Rasl10b, Rnf187, Atp1a2, Mbp, Hk1, Glrb, Snx17, Git1, Pink1, Rpl23, Gng3, Rpl38, Dynll2, Arglu1, Ndufa13, Rps5, Cbx6, Podxl2, Tmsb10, Tmod1, Prxl2b, Mapk10, Scd2, Rpl13a, Gng7,
Stmn1, Morf4l1-ps1, Sh3bgrl3, Rps15, Scn1b, Clptm1l, Rpl13, Epn1, Wasf1, Rps11, Atp1a3, Mobp, Rps27a, Pacsin2, Rps20, Ap2m1, Grina, Cnp

Down-regulated or lower (382):
1110059G10Rik, 2410004B18Rik, 9630041G16Rik, Aamp, Abi2, Acyp2, ADSS, Akap11, Akirin1, Aldh2, Amy1, Ap1ar, Ap3s1, Ap4s1, Hap1, Apoo, Arf1, Arln, Arxes2, Atl1, Atp5mj, Atp5mk, Atp5pf, Atp6v1a, Atp6v1f,
Aurkaip1, Avp, Bbln, BC031181, BC052688, Bex2, Bex4, Bhlhe22, Bmyc, Bod1, Btbd10, C330006P03Rik, Ca11, Ca4, Cacna2d3, Cacybp, Caly, Camk1, Camk1g, Camk2g, Camk2n2, Camkk1, Camkv, Ccdc142, Ccl27al,
Ccl27b, Ccnl1, Ccnl2, Cct6a, Cdc42, Cdc50a, Cdk9, Cdkn2d, Celf3, Cend1, Cfap20, Cfap36, Chchd1, Chchd2, Chchd4, Chgb, Ciao2b, Clasrp, Clk1, Cnih2, Commd4, Cox7a2, Cox8a, Coxfa4, Cpne1,
Cpne6, Cpne9, Csnk1g2, Ctnna2, Cyb5a, Cyc1, Cygb, Cyp46a1, Dalrd3, Dazap2, Dctn3, Ddx17, Dnaja1, Dnajb9, Dtx3, Dusp14, Dync1i1, Dync1i2, Egr1, Eid1, Eid2, Eif1b, Elmod1, Emc2, Emc4,
Eml2, Eno2, Enpp5, Ensa, Epcam, Erdr1x, Erh, Exosc7, Fabp5, Fabp7, Fam131a, Fam216a, Fam219a, Fam98b, Fbxl5, Flot1, Fnbp1l, Fos, Ftx, Fxyd7, Gabra1, Gad1, Gap43, Gas5, Ghitm,
Glyr1, Cycs, Gm10221, Gm10269, GM19974, Gm3150, Gm6402, Got1, Gprasp1, Gprasp2, Gps1, Gria2, Gstp1, Gtf2b, Gucy1b1, H2az1, Hba-a2, Hbb-b1, Higd2a, Hint1, Hnrnpa2b1, Hnrnph1, Hnrnpu, Hprt1, Hsbp1,
Hsp90ab1, Hspa1b, Hspa5, Hspd1, Idh3b, Ier3ip1, Iqschfp, Isca2, Iscu, Itpka, Ivns1abp, Jagn1, Junb, Kcnab1, Kcnmb4, Kdg4, Kif3c, Klhl26, Klhl7, Lamtor3, Lmo4, LOC100044627, LOC100048552, LOC630855, Lrp11,
Ly6h, Lypla2, Fez1, Maged1, Manf, Mat2a, Mat2b, Mbip, Mcf2l, Mcts1, Med10, Meg3, Mink1, Mir124a-1hg, Mir138-2, Mirg, Mirlet7d, Mpc1, Mrfap1, Mrpl32, Mrps33, Mtfp1, Nae1, Nap1l2, Nap1l5,
Ndfip1, Ndfip2, Ndrg3, Ndufb3, Ndufb4c, Ndufb6, Ndufs2, Ndufs5, Nedd8, Nkiras1, Arc, Npdc1, Npy, Nr4a1, Nrbp2, Nrn1, Nudt11, Nup88, Oaz1-ps, Opcml, Pabpn1, Pcp4, Pdap1, Pdcd5, Pdcd6,
Penk, Pex7, Pgam1, Phf1, Phlda1, Pigp, Pik3cd, Pim2, Pin1, Pip4p2, Pitpna, Plppr4, Pmch, Polr2g, Pop5, Ppm1e, Ppp2r2b, Prkag1, Prps1, Psenen, Psma2, Psma4, Psmb5, Psmb7, Rab15,
Rab24, Rab3a, Rab5a, Rab6a, Rabac1, Rabl2, Ramac, Ranbp9, Rasgef1a, Rasl11b, Rgs11, Rgs4, Rgs7bp, Rhbdl1, Rian, Rimbp2, Cck, Rnf34, Rnf5, Rnf7, Rpl14, Rpl22l1, Rpl32, Rprm, Rps7,
Rraga, Rtl8a, Rtl8c, Rtn1, Cabp1, Scg5, Sec61a2, Selenok, Serpinb6e, Sf3b1, Sft2d1, Sh3glb2, Slc22a17, Slc25a22, Slc25a23, Slc25a3, Slc25a5, Slc30a3, Slc4a10, Slc6a15, Smdt1, Snca, Snhg11, Snhg6, Snn,
Snrnp27, Snrnp70, Snx2, Snx3, Spcs1, Spryd7, Srm, Srp54a, Srsf5, Srsf6, Srsf7, Ssna1, Ssr4, Sst, Stmn2, Strn3, Stum, Stx1a, Sucla2, Suclg1, Sumo2, Sv2a, Synpr, Syvn1, Taf9-ps,
Tagln3, Tbcb, Tbce, Tceal3, Tceal9, Tcl1b3, Tecr, Tff1, Tfg, Timm10, Tmem14a, Tmem165, Tmem191, Tmem256, Tmem50b, Tmem9b, Tomm5, Tppp, Trank1, Trappc1, Trappc2, Trappc2b, Trappc3, Trappc6b, Trim3,
Trim32, Tspan3, Tspoap1, Ttc9b, Ttr, Tubb4a, Tusc3, Txn1, Ube2e1, Ubp1, Uchl1, Unc50, Unc80, Uqcrb, Uqcrfs1, Vbp1, Vdac2, Vip, Vmp1, Wsb1, Xbp1, Yaf2, Ypel3, Ywhab, Ywhaz,
Zcchc18, Zfas1, Zfp414, Zfp445, Zfp692, Zranb2, Zrsr2-ps1

Study: GDS2973
